# BA-41-QF30_0.01uM

Organism: Homo sapiens
Source: Harmonizome dataset NIBR DRUG-seq U2OS MoA Box Gene Expression Profiles
Set type: drug perturbation
Association: gene-drug perturbation associations by differential expression of gene following drug perturbation
Measurement: gene expression by RNA-seq

Dose=0.01uM, N-[[2-(2,6-dioxopiperidin-3-yl)-1-oxo-3H-isoindol-5-yl]methyl]-2-phenylacetamide (Novartis, 162651960)

Increased expression (46):
RPS27, RPS15, RPL37A, RPL38, RPLP1, ROMO1, RPL18A, COX5B, UBC, RPLP2, RPS3, TIMM17B, RPL18, COX6B1, MT1E, MZT2A, POLR2E, COX8A, GSTP1, MLF2, NEDD8, MYL12B, UQCR11, RPS19, BLVRB,
CST3, NDUFA11, C19orf33, HSD17B10, SSR4, UQCR10, TBCB, ATOX1, UBL5, NDUFC2, RPL28, SEC61A1, FAU, ELOVL1, NF2, PTRHD1, NDUFB10, PSMB6, TMEM109, COMMD4, MTLN

Decreased expression (19):
- RPL11 (ribosomal protein L11)
- NFKBIA (NFKB inhibitor alpha)
- RPS14 (ribosomal protein S14)
- RXYLT1 (ribitol xylosyltransferase 1)
- LRRC37B (leucine rich repeat containing 37B)
- CDC20 (cell division cycle 20)
- HRNR (hornerin)
- MAGED1 (MAGE family member D1)
- RBPJ (recombination signal binding protein for immunoglobulin kappa J region)
- WRNIP1 (WRN helicase interacting protein 1)
- LRRN1 (leucine rich repeat neuronal 1)
- VIM (vimentin)
- MYL6 (myosin light chain 6)
- RRM2 (ribonucleotide reductase regulatory subunit M2)
- PRRC2B (proline rich coiled-coil 2B)
- VAPA (VAMP associated protein A)
- CUTA (cutA divalent cation tolerance homolog)
- ZNF740 (zinc finger protein 740)
- CMTM3 (CKLF like MARVEL transmembrane domain containing 3)

Link: https://pubchem.ncbi.nlm.nih.gov/compound/162651960
